CPC015 HT29 6H-dactinomycin-10.0
Homo sapiens, Enrichr library LINCS L1000 Chem Pert

Set type: genes differentially expressed after treatment with a drug or compound
Resource: https://clue.io/

Up-regulated or higher (50):
- ACAA2 (acetyl-CoA acyltransferase 2)
- ANXA2P1 (annexin A2 pseudogene 1)
- ANXA2P2 (annexin A2 pseudogene 2)
- API5 (apoptosis inhibitor 5)
- APOE (apolipoprotein E)
- ATP6V0A1 (ATPase H+ transporting V0 subunit a1)
- BBIP1 (BBSome interacting protein 1)
- CAPN9 (calpain 9)
- CCL4 (C-C motif chemokine ligand 4)
- CCND2 (cyclin D2)
- CDYL (chromodomain Y like)
- CHRNA2 (cholinergic receptor nicotinic alpha 2 subunit)
- CLOCK (clock circadian regulator)
- COCH (cochlin)
- COPZ1 (coat protein complex I subunit zeta 1)
- CSF2RA (colony stimulating factor 2 receptor subunit alpha)
- CYP2W1 (cytochrome P450 family 2 subfamily W member 1)
- DDX28 (DEAD-box helicase 28)
- DECR2 (2,4-dienoyl-CoA reductase 2)
- DOCK6 (dedicator of cytokinesis 6)
- FBXO24 (F-box protein 24)
- GPR85 (G protein-coupled receptor 85)
- HAX1 (HCLS1 associated protein X-1)
- HBB (hemoglobin subunit beta)
- HNRNPA3 (heterogeneous nuclear ribonucleoprotein A3)
- HSPA1L (heat shock protein family A (Hsp70) member 1 like)
- ICMT (isoprenylcysteine carboxyl methyltransferase)
- IER3IP1 (immediate early response 3 interacting protein 1)
- IFI44L (interferon induced protein 44 like)
- IGF2R (insulin like growth factor 2 receptor)
- IGFALS (insulin like growth factor binding protein acid labile subunit)
- IL22RA1 (interleukin 22 receptor subunit alpha 1)
- IL6ST (interleukin 6 cytokine family signal transducer)
- INF2 (inverted formin 2)
- ITIH4 (inter-alpha-trypsin inhibitor heavy chain 4)
- JUN (Jun proto-oncogene, AP-1 transcription factor subunit)
- NOS2 (nitric oxide synthase 2)
- NOTCH2 (notch receptor 2)
- NPHS1 (NPHS1 adhesion molecule, nephrin)
- NPL (N-acetylneuraminate pyruvate lyase)
- NPY (neuropeptide Y)
- PHC1 (polyhomeotic homolog 1)
- PTPN22 (protein tyrosine phosphatase non-receptor type 22)
- RADX (RPA1 related single stranded DNA binding protein, X-linked)
- RETSAT (retinol saturase)
- RTN3 (reticulon 3)
- TAF1D (TATA-box binding protein associated factor, RNA polymerase I subunit D)
- TBXA2R (thromboxane A2 receptor)
- TCF12 (transcription factor 12)
- TP53AIP1 (tumor protein p53 regulated apoptosis inducing protein 1)

Down-regulated or lower (130):
- BTG3 (BTG anti-proliferation factor 3)
- ATP8B4 (ATPase phospholipid transporting 8B4 (putative))
- TWF2 (twinfilin actin binding protein 2)
- IDH2 (isocitrate dehydrogenase (NADP(+)) 2)
- EED (embryonic ectoderm development)
- IQGAP1 (IQ motif containing GTPase activating protein 1)
- DERA (deoxyribose-phosphate aldolase)
- FGFR2 (fibroblast growth factor receptor 2)
- PTK2B (protein tyrosine kinase 2 beta)
- GDNF (glial cell derived neurotrophic factor)
- ARHGAP32 (Rho GTPase activating protein 32)
- CYLD (CYLD lysine 63 deubiquitinase)
- CACNB1 (calcium voltage-gated channel auxiliary subunit beta 1)
- ARHGAP44 (Rho GTPase activating protein 44)
- CASP3 (caspase 3)
- PLCB3 (phospholipase C beta 3)
- NNT (nicotinamide nucleotide transhydrogenase)
- CCND3 (cyclin D3)
- COL5A1 (collagen type V alpha 1 chain)
- HAND2 (heart and neural crest derivatives expressed 2)
- CYP27B1 (cytochrome P450 family 27 subfamily B member 1)
- EIF4A1 (eukaryotic translation initiation factor 4A1)
- FOLR1 (folate receptor alpha)
- H3C12 (H3 clustered histone 12)
- CALML5 (calmodulin like 5)
- CHIC2 (cysteine rich hydrophobic domain 2)
- EGFR (epidermal growth factor receptor)
- FDFT1 (farnesyl-diphosphate farnesyltransferase 1)
- CCNT2 (cyclin T2)
- MAP2K5 (mitogen-activated protein kinase kinase 5)
- HNRNPA0 (heterogeneous nuclear ribonucleoprotein A0)
- HS3ST1 (heparan sulfate-glucosamine 3-sulfotransferase 1)
- APOC1 (apolipoprotein C1)
- PLAAT1 (phospholipase A and acyltransferase 1)
- HCG4B (HLA complex group 4B)
- HAS1 (hyaluronan synthase 1)
- DNAL4 (dynein axonemal light chain 4)
- DPF2 (double PHD fingers 2)
- HSP90AB1 (heat shock protein 90 alpha family class B member 1)
- ALX3 (ALX homeobox 3)
- CREBBP (CREB binding lysine acetyltransferase)
- TCERG1 (transcription elongation regulator 1)
- AUH (AU RNA binding methylglutaconyl-CoA hydratase)
- METRN (meteorin, glial cell differentiation regulator)
- ANGPTL2 (angiopoietin like 2)
- FAM149A (family with sequence similarity 149 member A)
- FKBP4 (FKBP prolyl isomerase 4)
- HPRT1 (hypoxanthine phosphoribosyltransferase 1)
- RAC2 (Rac family small GTPase 2)
- ARID5B (AT-rich interaction domain 5B)
- AURKA (aurora kinase A)
- GRB10 (growth factor receptor bound protein 10)
- SKIC2 (SKI2 subunit of superkiller complex)
- PSMD10 (proteasome 26S subunit, non-ATPase 10)
- AASS (aminoadipate-semialdehyde synthase)
- FTCD (formimidoyltransferase cyclodeaminase)
- CHI3L1 (chitinase 3 like 1)
- CHTOP (chromatin target of PRMT1)
- ARPC2 (actin related protein 2/3 complex subunit 2)
- STAT5B (signal transducer and activator of transcription 5B)
- ANKRD36BP2 (ankyrin repeat domain 36B pseudogene 2)
- AOX1 (aldehyde oxidase 1)
- TIMP2 (TIMP metallopeptidase inhibitor 2)
- SESN1 (sestrin 1)
- TP53BP1 (tumor protein p53 binding protein 1)
- HNRNPH2 (heterogeneous nuclear ribonucleoprotein H2)
- JADE2 (jade family PHD finger 2)
- SOX11 (SRY-box transcription factor 11)
- FAM149B1 (family with sequence similarity 149 member B1)
- EVL (Enah/Vasp-like)
- SMNDC1 (survival motor neuron domain containing 1)
- CALM1 (calmodulin 1)
- AMDHD2 (amidohydrolase domain containing 2)
- PLSCR3 (phospholipid scramblase 3)
- CYP7B1 (cytochrome P450 family 7 subfamily B member 1)
- IFNA2 (interferon alpha 2)
- ACTB (actin beta)
- CLK4 (CDC like kinase 4)
- ASMTL-AS1 (ASMTL antisense RNA 1)
- BAD (BCL2 associated agonist of cell death)
- HNRNPL (heterogeneous nuclear ribonucleoprotein L)
- CAPRIN1 (cell cycle associated protein 1)
- LIPA (lipase A, lysosomal acid type)
- CARMIL1 (capping protein regulator and myosin 1 linker 1)
- ELF5 (E74 like ETS transcription factor 5)
- AKAP13 (A-kinase anchoring protein 13)
- CREBZF (CREB/ATF bZIP transcription factor)
- ANXA5 (annexin A5)
- APEH (acylaminoacyl-peptide hydrolase)
- LPGAT1 (lysophosphatidylglycerol acyltransferase 1)
- SH3BP5 (SH3 domain binding protein 5)
- CTNND1 (catenin delta 1)
- DPP6 (dipeptidyl peptidase like 6)
- ADAM22 (ADAM metallopeptidase domain 22)
- GNPDA1 (glucosamine-6-phosphate deaminase 1)
- EML3 (EMAP like 3)
- DDIT4 (DNA damage inducible transcript 4)
- KLHL21 (kelch like family member 21)
- AICDA (activation induced cytidine deaminase)
- COPS7A (COP9 signalosome subunit 7A)
- ABCD2 (ATP binding cassette subfamily D member 2)
- ICAM3 (intercellular adhesion molecule 3)
- AQP1 (aquaporin 1 (Colton blood group))
- NOS3 (nitric oxide synthase 3)
- SORBS3 (sorbin and SH3 domain containing 3)
- GOSR1 (golgi SNAP receptor complex member 1)
- JMJD6 (jumonji domain containing 6, arginine demethylase and lysine hydroxylase)
- CTRL (chymotrypsin like)
- COL9A2 (collagen type IX alpha 2 chain)
- CD84 (CD84 molecule)
- HIKESHI (heat shock protein nuclear import factor hikeshi)
- GRIN2C (glutamate ionotropic receptor NMDA type subunit 2C)
- CD163 (CD163 molecule)
- NPRL2 (NPR2 like, GATOR1 complex subunit)
- CCT8 (chaperonin containing TCP1 subunit 8)
- DAXX (death domain associated protein)
- HEG1 (heart development protein with EGF like domains 1)
- CEP85 (centrosomal protein 85)
- SYPL1 (synaptophysin like 1)
- DMAC2L (distal membrane arm assembly component 2 like)
- CBR3 (carbonyl reductase 3)
- DEGS1 (delta 4-desaturase, sphingolipid 1)
- PHGDH (phosphoglycerate dehydrogenase)
- CASKIN2 (CASK interacting protein 2)
- ADAMTS7 (ADAM metallopeptidase with thrombospondin type 1 motif 7)
- ABCF1 (ATP binding cassette subfamily F member 1)
- G3BP1 (G3BP stress granule assembly factor 1)
- P4HTM (prolyl 4-hydroxylase, transmembrane)
- HROB (homologous recombination factor with OB-fold)
- ATXN7L1 (ataxin 7 like 1)
